Gene set: CPC009 PC3 6H-arg-a1-22 brd-k91349888-10.0
Species: Homo sapiens
Database: Enrichr library LINCS L1000 Chem Pert
Set type: genes differentially expressed after treatment with a drug or compound
Resource: https://clue.io/

Up-regulated or higher (14):
- APOE (apolipoprotein E)
- BSPRY (B-box and SPRY domain containing)
- CD7 (CD7 molecule)
- CRTC3 (CREB regulated transcription coactivator 3)
- CRY2 (cryptochrome circadian regulator 2)
- DICER1 (dicer 1, ribonuclease III)
- HADHA (hydroxyacyl-CoA dehydrogenase trifunctional multienzyme complex subunit alpha)
- HSP90B1 (heat shock protein 90 beta family member 1)
- HSPH1 (heat shock protein family H (Hsp110) member 1)
- IGHM (immunoglobulin heavy constant mu)
- NREP (neuronal regeneration related protein)
- POLG2 (DNA polymerase gamma 2, accessory subunit)
- PTK2B (protein tyrosine kinase 2 beta)
- ZNF586 (zinc finger protein 586)

Down-regulated or lower (2):
- ADA (adenosine deaminase)
- MVB12B (multivesicular body subunit 12B)
